Organism: Homo sapiens
Source: Harmonizome dataset LINCS L1000 CMAP Signatures of Differentially Expressed Genes for Small Molecules
Set type: small molecule perturbation
Association: gene-small molecule associations by differential expression of gene following small molecule perturbation
Measurement: gene expression by L1000 assay

Increased expression (127):
1060P11.3, ABCC3, ACKR3, ACVR1, AMIGO2, ANG, ANK3, APOD, AREG, ASAP2, ASMTL, ASPN, ATM, ATP5MC2, BNIP3L, BTG1, CALCOCO1, CBLB, CCNG2, CD59, CDKN1B, CFD, CFLAR, COL10A1, CREBL2,
CRIP1, CST1, CXCR4, CYTH1, DCN, DKK3, DOCK9, EFEMP2, EFNA1, EGFR, ERBB2, FABP4, FAXDC2, FBLN1, FEZ1, FN1, FYN, GAA, GAS6, GOLGA8A, GOLGA8B, GSN, GUSBP3, H2AC6, H2BC5,
HBP1, HLA-DQA1, IDS, IFITM1, IGBP1, IGF1R, IGFBP7, IKBKE, IRS1, ITGAV, ITGB5, ITGBL1, KDM3A, KRT8, KYNU, LETMD1, LOC100272216, LTA4H, LTBP1, LXN, MAGEA3, MAGED2, MAP1B, METRN, MINDY1,
MT1F, MTMR11, MXRA5, NEAT1, NMRK1, NOP53, NPDC1, NPIPB3, NT5E, OGA, OGT, ORAI3, PAN2, PCBP2, PDCD4, PIK3IP1, PLLP, PPL, PTK2B, RASA1, RBKS, RNASE4, RNF128, RPL31, SEC14L1,
SEMA3C, SH3BGRL, SIK1, SLC1A1, SLCO2A1, SMAD3, SNCA, SORL1, SOX4, SSPN, STC1, STS, SULF1, SYNE2, TFPI, TPP1, TSC22D3, TXNIP, VAT1, VCAN, VEGFC, YPEL5, ZBTB16, ZMYND8, ZNF277,
ZNF586, ZNF91

Decreased expression (109):
AGTR1 ANP32E APOBEC3B ASF1B ATAD2 ATP1B1 AURKA BAG2 BIRC5 CCNA2 CCT2 CD24 CDC20 CDC25A CDC6 CDK1 CENPU CEP55 CHEK2 CSE1L CXCL1 CXCL8 DBF4 DDX39A DEPDC1
DNAJA1 DNAJC9 DTL ECI2 ENO1 EXO1 EXOSC9 EZH2 FEN1 FOSL1 GCLM GINS1 GINS2 GLIPR1 GYG1 HSP90AA1 HSPD1 IL13RA2 KAZN KIF20A LBR LMNB1 LRRC59 LTF MAD2L1
MAK16 MAMLD1 MCAM MCM10 MCM3 MCM4 MCM5 MCM6 MELK MLLT11 MRTO4 MYBL2 MYBPC1 NAV3 NCAPG NCAPG2 NEK2 NOP56 NPY PBK PCDH9 PCNA PHGDH PLK1 PNP
POLE2 POLR3G POP5 PRC1 PSAT1 RAE1 RANBP1 RFC2 RFC3 RFC4 RFC5 RRM2 S100A2 SDF2L1 SEH1L SHCBP1 SKP2 SNAP25 SNRPB SNX10 SPC25 SRM SRPRB TACC3 TFAM
TIPIN TOP2A TRIP13 TYMS UBE2S VRK1 YKT6 YRDC ZWINT

Set: BRD-A18328003_GDC-0980_MCF10A_24_h_1.11_um
